# VRK2 knockdown 96h PC3

Organism: Homo sapiens
Source: Enrichr library L1000 Kinase and GPCR Perturbations
Set type: genes differentially expressed after knockdown, knockout, mutation or overexpression of the named gene
Resource: https://clue.io/

Up-regulated or higher (300):
PGRMC2, MSH4, MKRN3, IFNA16, RHD, RCVRN, TPT1P8, OR3A3, IL3RA, THTPA, NEK11, APC2, CYP19A1, SMOX, ZNF280B, ALX3, TMEM9B, ASIP, GNAT1, HTR6, FLJ20712, SCN10A, CHRNA4, ADAM18, BCAN,
CDH15, ZBTB40, ARHGEF12, NSUN3, MYCNOS, PITX3, IKZF2, CDKN2D, ADAMTS2, NOVA2, GRIN1, TP53AIP1, MASP2, CHAT, MAPK4, IFNW1, ARL2BP, KLHL35, USP2, OR1F1, OCLM, CD40LG, IFNA21, RPL34, DDRGK1,
ARID5B, ZNF576, INE1, SPX, REST, KRT85, HOXB8, MAGEB4, SPACA1, PKDREJ, PAX4, MYO3A, CRY2, QTMAN, PTGIR, HR44, TNIP2, ZNF778, CHRNE, TSPO2, FOXN3-AS2, SNX3, PRDM9, DNAH17, PINK1,
AVPR1A, VIPR2, GRK1, IFNA2, WNT11, RPL18, IL22, CITED1, SHANK1, PRAMEF12, TTC38, LOC100288594, INHBC, GNL2, FAM204A, PSG1, EPB41L5, RCHY1, OPRD1, GRIN2B, TMEM50A, TEX15, INSL6, CACNA1G, PDZD7,
FAM66D, RPS16, CCIN, GABRQ, HCG4B, TBX21, ALDOA, SLC28A2, SAP30L, MIP, ATG10, COX10, IFNA10, SSX5, IGHG1, RAB4A, FBXW10B, CCN4, CDKN2A-AS1, DKFZP434A062, H2BC15, HCN4, OR10J1, COLEC10, GGTLC2,
IL10, KRTAP1-3, MPPED1, NPFF, MEGF9, CT55, CCR4, CFAP74, AMOT, TCTN3, ASMTL-AS1, GABRR1, PLSCR2, CARD14, GPR12, UBOX5, TNN, KIR3DS1, RSAD1, SHOX, C1orf50, FASTK, C14ORF56, OR5I1, AIMP1,
WRNIP1, KRT33B, SLC25A6, RNF14, SLC24A2, TCP10L, PLA2G2E, MYF5, ZNF324B, PRDM11, SARDH, CEACAM21, EMID1, RND2, ARCN1, LOC100506571, BRINP2, TRIM10, SOCS1, UBE2D4, NPVF, RPL7, LOC100093698, SLC66A3, NEUROG3,
LOC100505870, OR10H3, VWA7, ADAM5, CIB2, CHRND, RAX, NCR3, SEC31B, RPL12, RPS3A, CASP10, LOC100131510, CACNA1I, ATP5F1B, CA5B, OTUD4, UCP1, SEMA7A, OMP, TAS2R3, HTR4, GUCY2F, MC3R, KRT38,
PSG11, PANK3, MASP1, ABCD4, SLC12A4, CHRNG, MTMR10, ATOSB, NPAS3, NCR1, KDM6A, GP9, GBX1, TPI1, URB1, HBBP1, INO80D, KIAA0509, PDIA2, ASCL3, PMFBP1, GUCA1B, CTIF, NEU3, GFRA2,
RPS20, BMP1, OR7E24, DGKI, FMO6P, GPR37L1, ZZEF1, IFNA7, MGAT5, OR1G1, PCSK7, SLC19A4P, FAM114A2, TMEM143, TRPC2, YWHAH-AS1, SCN1B, HAAO, RPS28, BAIAP2L2, PRO2964, LOC441601, TBX4, SSTR3, HRH4,
GORASP1, EIF4EBP2, NDOR1, NEU2, NCR2, GSTCD, KRTAP2-4, CRYGB, ACSBG1, LZTR1, HYAL4, USP22, DCLK2, FAM182B, AXIN1, XKR8, TBX5, BNIP1, PROZ, GDF11, LTA, RNF17, OR11A1, TEC, PTPN21,
ESRRB, ICOSLG, OPRL1, NEUROD4, WDTC1, TPT1, ULK4, PCSK6, KLK14, LYZL6, LOC729164, PKD1L1-AS1, BTRC, GRIA3, VRK3, COL5A3, USP29, IL3, RPL13A, OR7A17, CYP1A2, HMGB1, GPR31, CTDP1, GCNT4

Down-regulated or lower (300):
ANKRD36BP2, LBX1, FAAP24, TEK, ZNF682, MED25, CCDC144A, SLC25A31, FBXO22, RAB40A, PTPRJ, PPEF2, NIPSNAP1, CHRNB4, MORC1, CDY1, MIA2, GIT2, ZNF549, IQSEC2, MAPRE3, PHF24, LMTK2, H4C6, CYSLTR1,
DLGAP2, TBC1D22B, RFXAP, LOC51145, SMAD4, PDLIM7, PPIA, ILF3, CCAR2, IFNA6, UCN, OSBPL10, CDKL2, LOC399904, PCDHA6, CFAP43, SLC25A21, PCDH11Y, LOC100127886, HMG20B, RAB9BP1, SPRYD7, NR2F6, GABRG3, NHLH2,
SLC5A12, XRCC3, LINS1, DOC2A, CASS4, FOXD3, NCBP1, FANCI, KRTAP9-9, SAFB, MAGEB3, NUCKS1, QTRT1, PCDHB8, ACYP1, PAQR5, IGH, FGD1, PKNOX1, TAS2R7, PTPRN, CRACDL, MAK, MAP2K5, PADI4,
FKRP, RARS2, GPALPP1, USH2A, ZNF550, PRKAA2, ATXN7L1, AKAP6, PART1, AKAP5, GRM8, STX11, MRPS18C, ZNF391, LRRC2, CROCCP3, OGFR, ZNF80, IMPG1, LOC100131298, CDH20, ZNF225, ADCYAP1, HNRNPD, KIF24,
FANCG, RFX1, LRAT, ANKRD53, ERC2-IT1, SAP30BP, MYEF2, SYCE1L, LAMB4, ELOA2, SMIM2, MROH9, MTNR1A, PCDHB17P, STRN, GLRA3, TAF6L, IFNA8, TRPC5, RIBC2, LTB4R, LOC1720, OR7E87P, GIPR, DCTN1,
GPR68, DLD, NAG18, FCGR1A, NTN3, MTMR7, CSNK1G1, ANP32CP, BPESC1, ST8SIA3, TRMT44, SPATA31C2, TEX12, LMAN1L, PRMT8, PLA2R1, MED6, LOC100505960, FAM86C1P, GADD45G, HTR2A, PDE12, KCNH1, SFSWAP, ADAM3A,
OR2B6, SCN2B, CFAP46, GNL3LP1, HAUS5, ZNF407, NEUROG2, GPR135, SPATA1, TROAP, POU2F1, ABCC9, ZNF221, BTF3P11, LINC00837, DUS4L, HTR7, RAD21L1, CTDSPL, TCL6, RTEL1, TTC22, DNASE2B, GDNF, ZNF157,
HNRNPA3P1, TEF, H4C13, VAV2, ANKRD26, CBX8, VHL, HTATSF1, PDE6C, IPO9, MCF2L2, SPR, PBOV1, ACTB, CCHCR1, ZFP36L1, PRRC2C, CACNA1C, ASCL2, NKX6-1, SAP130, HMGN2, AP4E1, ACOXL, GALR2,
BRSK2, EXOSC1, PPIG, TREH, ADAMTS20, KCNH6, CLCA3P, MLNR, AP4S1, POU6F2, PLAA, TUBG1, NCAPH2, NEMP1, COX11, FN3K, RFC1, HES2, SHMT1, TLL1, B9D1, SPATA31F2P, PTTG2, FOXJ3, ZFY,
ZBTB33, R3HCC1L, SLC4A10, ZNF780B, TUBGCP5, ITGB1, ATXN2L, LRP6, FAM224A, TAS2R9, NIN, HIRIP3, NAT8B, CPLX2, THAP9, AMH, FLJ13224, TTTY2, B3GALT1, AOAH, TUBB7P, SCN8A, PTH, FOXL1, CDK13,
AGBL3, TIMELESS, RERE, MAP3K13, SUGP1, PRKN, TNP2, PPP2R5A, TLR8, CDH8, PCYT1B, C10orf95, ZNF440, SLC8A1, ADCY10, KCNB2, TONSL, UTY, ZNF343, RIMBP2, UTP18, DMC1, DRC3, EWSR1, KRTAP4-7,
FNDC11, PPP4R4, PRKG2, BRCA2, H2AC15, ZBP1, TNPO2, PCMT1, TBL1Y, CNGB1, SRY, LOC57399, MAML3, SNTG2, CEP63, ADGB, ZNF674, HNRNPA2B1, XYLB, ZNF81, GDAP1, LILRA1, TOP3A, AVP, CNTN5
